CPC001 VCAP 24H-odq-10.0
Homo sapiens, Enrichr library LINCS L1000 Chem Pert

Set type: genes differentially expressed after treatment with a drug or compound
Resource: https://clue.io/

Up-regulated or higher (12):
STK10 CROCC ATF7IP CCND3 DNAH3 HESX1 RAI14 CDKN2D CACYBP DLGAP1 ADCY2 ATP7A

Down-regulated or lower (28):
ACTL7A, ANK2, BNIP3, COL4A3, CUL9, DICER1, GABPB1, HBB, HNRNPH3, HSPG2, IGFBP1, INPP5D, ITSN1, JAG2, KCNJ12, L1CAM, LILRB3, MOCS2, MVB12B, NOX4, NR0B2, NRP2, NRXN2, PPP1R14B, PSMD10,
RELB, TG, TRAM2
